Organism: Homo sapiens
Source: Enrichr library LINCS L1000 Chem Pert
Set type: genes differentially expressed after treatment with a drug or compound
Resource: https://clue.io/

Up-regulated or higher (8):
GADD45B DSG2 TIPARP BATF APOA1 AKAP13 CENPN TJP1

Down-regulated or lower (13):
- COX7A2 (cytochrome c oxidase subunit 7A2)
- COX7B (cytochrome c oxidase subunit 7B)
- DTX2 (deltex E3 ubiquitin ligase 2)
- GABBR2 (gamma-aminobutyric acid type B receptor subunit 2)
- HAX1 (HCLS1 associated protein X-1)
- HBB (hemoglobin subunit beta)
- HUNK (hormonally up-regulated Neu-associated kinase)
- HUS1 (HUS1 checkpoint clamp component)
- KCNN4 (potassium calcium-activated channel subfamily N member 4)
- KLHL26 (kelch like family member 26)
- MAP4K5 (mitogen-activated protein kinase kinase kinase kinase 5)
- MELK (maternal embryonic leucine zipper kinase)
- MTCL1 (microtubule crosslinking factor 1)

Set: CPC008 HT29 6H-BRD-K09299610-10.0
